CPC015 ASC 24H-cgp 71683 hydrochloride-10.0
Homo sapiens, Enrichr library LINCS L1000 Chem Pert

Set type: genes differentially expressed after treatment with a drug or compound
Resource: https://clue.io/

Up-regulated or higher (30):
ARL6IP4, BAIAP2, BATF, CBFA2T2, CDC20, CLEC16A, CRYGC, DPY19L2P2, DSG2, EXT1, HERC5, HUS1, IGFBP6, KCNJ12, KCNQ2, KNOP1, L1CAM, LMX1B, MLEC, NAXD, NPAS1, NR0B1, NR4A1, PTK2B, RPL39L,
SMC1A, STK10, TGM1, TMEM258, TNFRSF25

Down-regulated or lower (24):
- ASAP2 (ArfGAP with SH3 domain, ankyrin repeat and PH domain 2)
- MYL9 (myosin light chain 9)
- CPNE6 (copine 6)
- ARHGAP35 (Rho GTPase activating protein 35)
- PIN1 (peptidylprolyl cis/trans isomerase, NIMA-interacting 1)
- SLC5A6 (solute carrier family 5 member 6)
- IFNA2 (interferon alpha 2)
- TIMM17B (translocase of inner mitochondrial membrane 17B)
- ASMT (acetylserotonin O-methyltransferase)
- MTCL1 (microtubule crosslinking factor 1)
- BMP7 (bone morphogenetic protein 7)
- BAD (BCL2 associated agonist of cell death)
- PRCP (prolylcarboxypeptidase)
- CENPS (centromere protein S)
- CCDC59 (coiled-coil domain containing 59)
- BFAR (bifunctional apoptosis regulator)
- ATXN2 (ataxin 2)
- CBLB (Cbl proto-oncogene B)
- BEND5 (BEN domain containing 5)
- BCAT2 (branched chain amino acid transaminase 2)
- C11orf71 (chromosome 11 open reading frame 71)
- ZNF821 (zinc finger protein 821)
- RETREG2 (reticulophagy regulator family member 2)
- C2CD2 (C2 calcium dependent domain containing 2)
